# TET2

Organism: Homo sapiens
Source: Harmonizome dataset CM4AI KOLF21J CRISPRi Gene Perturbation Atlas
Set type: gene perturbation
Association: gene-gene perturbation associations by differential expression of gene A following perturbation of gene B
Measurement: gene expression by RNA-seq

tet methylcytosine dioxygenase 2. The protein encoded by this gene is a methylcytosine dioxygenase that catalyzes the conversion of methylcytosine to 5-hydroxymethylcytosine. The encoded protein is involved in myelopoiesis, and defects in this gene have been associated with several myeloproliferative disorders. Two variants encoding different isoforms have been found for this gene. [provided by RefSeq, Mar 2011] (NCBI Entrez Gene Database, 54790)

Increased expression (256):
NRAP, ATP10B, SPI1, TMPRSS4, PTGFR, TLR2, NRGN, C7orf57, CHRNA1, NANOS2, GRIN3A, ABCA10, C11orf96, CRYBB3, ABCD2, RHOXF2, C1orf141, CMPK2, ZNF99, TMEM132D, SEL1L2, GCNT3, TSPAN16, SLC28A2, MMP3,
STAP1, TRIM10, CRB1, BTC, PDYN, PRELP, PGAM4, NAPSA, SLC6A7, XAF1, CELF3, SDR9C7, CABP4, SLC46A3, GNLY, ADH1A, PKP1, TM4SF1, OR13C3, ZNF556, TDRD9, OR2AJ1, KCNE1, OCSTAMP, CX3CR1,
NUDT13, TMEM121, HBD, TREML1, C3orf22, SFTPC, PGBDF, GRXCR2, MYBPC3, PEAR1, ADTRP, OR2J3, SLC22A13, C6orf58, TYRP1, MSC, SSTR5, CRYGA, IRF2-DT, OTOS, HTRA4, TCERG1L, KRT83, MLN, SLC2A5,
TMEM40, MYPN, GC, TBX10, ABCA9, MT3, ADAMTSL4-AS2, H1-8, SPDYE9, SPACDR, JAML, CCN5, DNAI7, GASK1B, TCIM, GGTA1, H2BC1, EIF2S3B, GATA2, PRDM6, C1QL3, TLR8, CCDC92, ZIC4, MAGEB1,
FAM90A12, OASL, GRXCR1, CCDC116, SLFN11, CST11, MYOC, NPFF, SYT15, MS4A3, ZAR1L, SHC4, PLEK2, FGFBP2, OPN4, PLB1, PGLYRP2, CDKN2A, CDK5R2, PDE6C, OXT, TRIM50, OR3A1, SP100, POTEF,
MAGEA9B, NTN3, NPAS4, COL22A1, NAT16, CETP, DLX3, PTCRA, GRAPL, LY6G5C, PTPN7, HIGD2B, TEX38, TGM6, SLC40A1, LY96, C11orf16, DRD5, OLFML1, XKR3, NOX1, CTAGE9, CLRN2, ADGRA1, CEBPE,
TCEA3, HAMP, HBE1, APLNR, IL1B, PRR35, GFI1B, A3GALT2, TGM7, OR52N2, NLRP8, DKK2, DCST1, IL18R1, SERPINB8, MNX1, SCML4, PCDHGA11, NR4A3, STEAP4, ADCY4, CHRNB3, HLA-DPA1, OVCH1, SCIN,
NLRP5, PADI6, IL2RB, TAS2R41, PDCD1LG2, RGS8, PLA2G2F, MOS, EFCC1, PRDM16, MZB1, SLC4A9, IGIP, LGALS2, OR9Q1, RPS15, HDAC10, ZDHHC6, COX7B, SLC9C1, PTPRJ, RTL10, AP5S1, NPIPB2, STRIP2,
TSPAN9, MOB1A, AGPAT4, ZNF398, FAM133B, RASGRP3, CHM, SCTR, CDCP1, PHF23, ZNF136, PNMA8A, NCBP1, FOXRED2, INHA, CPLX4, NREP, RNF130, SYCP3, PXT1, EFCAB12, CHL1, SYTL3, CCL5, TRAPPC8,
ADCK1, DNAJB12, DPM2, TERB1, JMY, PGAP3, ATAD1, SDF2L1, TMEM213, CADPS2, DSTN, TMED10, TNS1, TRIML2, TNS1-AS1, PPARGC1A, ADRA2C, STOX1, TIGD7, TAFA1, AFAP1, PSMD5, MAPK1, CTDNEP1, SEC24D,
SLC4A7, ZNF304, CBFB, TSPAN4, MRPL21, NTNG1

Decreased expression (113):
- SULT2B1 (sulfotransferase family 2B member 1)
- SLC49A3 (solute carrier family 49 member 3)
- PTGR3 (prostaglandin reductase 3)
- KCNIP3 (potassium voltage-gated channel interacting protein 3)
- RNF222 (ring finger protein 222)
- NABP1 (nucleic acid binding protein 1)
- BFSP2 (beaded filament structural protein 2)
- OIT3 (oncoprotein induced transcript 3)
- FAM161B (FAM161 centrosomal protein B)
- KRTAP13-4 (keratin associated protein 13-4)
- ANXA8 (annexin A8)
- KCNH3 (potassium voltage-gated channel subfamily H member 3)
- APOL6 (apolipoprotein L6)
- CYP4Z1 (cytochrome P450 family 4 subfamily Z member 1)
- CARNS1 (carnosine synthase 1)
- BSX (brain specific homeobox)
- BAAT (bile acid-CoA:amino acid N-acyltransferase)
- CXCL1 (C-X-C motif chemokine ligand 1)
- CCDC198 (coiled-coil domain containing 198)
- NECTIN4 (nectin cell adhesion molecule 4)
- SAPCD1 (suppressor APC domain containing 1)
- ZFP3 (ZFP3 zinc finger protein)
- OAS3 (2'-5'-oligoadenylate synthetase 3)
- GRHL3 (grainyhead like transcription factor 3)
- FAM240C (family with sequence similarity 240 member C)
- TNFRSF6B (TNF receptor superfamily member 6b)
- UNC13C (unc-13 homolog C)
- CCDC62 (coiled-coil domain containing 62)
- OLIG3 (oligodendrocyte transcription factor 3)
- NEU4 (neuraminidase 4)
- H3C14 (H3 clustered histone 14)
- MRLN (myoregulin)
- KRT222 (keratin 222)
- GCOM1 (GCOM1, MYZAP-POLR2M combined locus)
- LRRIQ3 (leucine rich repeats and IQ motif containing 3)
- TRIM55 (tripartite motif containing 55)
- B4GALNT1 (beta-1,4-N-acetyl-galactosaminyltransferase 1)
- ITGA11 (integrin subunit alpha 11)
- VWA7 (von Willebrand factor A domain containing 7)
- ERICH6 (glutamate rich 6)
- KLK14 (kallikrein related peptidase 14)
- PLA2G2A (phospholipase A2 group IIA)
- TRHR (thyrotropin releasing hormone receptor)
- LTA4H (leukotriene A4 hydrolase)
- SPINT2 (serine peptidase inhibitor, Kunitz type 2)
- MTMR1 (myotubularin related protein 1)
- MROH7 (maestro heat like repeat family member 7)
- SPTLC2 (serine palmitoyltransferase long chain base subunit 2)
- CAB39 (calcium binding protein 39)
- ARRDC3 (arrestin domain containing 3)
- VWCE (von Willebrand factor C and EGF domains)
- TEX30 (testis expressed 30)
- DNAL4 (dynein axonemal light chain 4)
- MIMS1 (mitochondrial inner membrane structural 1)
- AP5Z1 (adaptor related protein complex 5 subunit zeta 1)
- SLC7A6 (solute carrier family 7 member 6)
- SLC6A6 (solute carrier family 6 member 6)
- MCOLN3 (mucolipin TRP cation channel 3)
- GAB3 (GRB2 associated binding protein 3)
- SNPH (syntaphilin)
- RASD1 (ras related dexamethasone induced 1)
- OR56A1 (olfactory receptor family 56 subfamily A member 1)
- EIF3E (eukaryotic translation initiation factor 3 subunit E)
- TENT4A (terminal nucleotidyltransferase 4A)
- ACTN2 (actinin alpha 2)
- TTLL11 (tubulin tyrosine ligase like 11)
- ZNF594 (zinc finger protein 594)
- IZUMO1 (izumo sperm-oocyte fusion 1)
- TMF1 (TATA element modulatory factor 1)
- STAT3 (signal transducer and activator of transcription 3)
- EPHB6 (EPH receptor B6)
- ELAVL3 (ELAV like RNA binding protein 3)
- GPR82 (G protein-coupled receptor 82)
- MYL3 (myosin light chain 3)
- NFX1 (nuclear transcription factor, X-box binding 1)
- SPIN3 (spindlin family member 3)
- PFN1 (profilin 1)
- DACT3 (dishevelled binding antagonist of beta catenin 3)
- PSTPIP2 (proline-serine-threonine phosphatase interacting protein 2)
- KLHL12 (kelch like family member 12)
- KIF9 (kinesin family member 9)
- THRB (thyroid hormone receptor beta)
- TSC22D4 (TSC22 domain family member 4)
- CCDC22 (CCC complex scaffolding subunit CCDC22)
- RIPOR1 (RHO family interacting cell polarization regulator 1)
- WASF1 (WASP family member 1)
- REM2 (RRAD and GEM like GTPase 2)
- M1AP (meiosis 1 associated protein)
- TCF3 (transcription factor 3)
- SLC25A39 (solute carrier family 25 member 39)
- FBXO3 (F-box protein 3)
- LSM14A (LSM14A mRNA processing body assembly factor)
- ARHGEF16 (Rho guanine nucleotide exchange factor 16)
- PPIL1 (peptidylprolyl isomerase like 1)
- TMEM150A (transmembrane protein 150A)
- ZNF76 (zinc finger protein 76)
- TACR3 (tachykinin receptor 3)
- ZC3H12A (zinc finger CCCH-type containing 12A)
- DOCK1 (dedicator of cytokinesis 1)
- AKR1C1 (aldo-keto reductase family 1 member C1)
- MAST3 (microtubule associated serine/threonine kinase 3)
- MAFK (MAF bZIP transcription factor K)
- ZNF746 (zinc finger protein 746)
- SMYD2 (SET and MYND domain containing 2)
- CDKL2 (cyclin dependent kinase like 2)
- ZNF79 (zinc finger protein 79)
- ZNF624 (zinc finger protein 624)
- TAF4B (TATA-box binding protein associated factor 4b)
- DOC2B (double C2 domain beta)
- C1R (complement C1r)
- STK11 (serine/threonine kinase 11)
- ZNF142 (zinc finger protein 142)
- NDUFV2 (NADH:ubiquinone oxidoreductase core subunit V2)
